Set: zinc sulfate rattus norvegicus gpl341 gds3369 chdir
Species: Rattus norvegicus
Database: Enrichr library Drug Perturbations from GEO 2014
Study: GDS3369
Set type: genes differentially expressed after treatment with a drug or compound
Resource: http://www.ncbi.nlm.nih.gov/geo/

Up-regulated or higher (6):
Pex1, Negr1, Sh3d19, Akt1, BF400031, Ranbp3

Down-regulated or lower (156):
1369613_AT, 1376430_AT, 1385273_AT, 1385826_AT, 1393494_AT, AA851439, AA859889, AA860039, AA875124, AA893688, Adam23, AI012601, AI045896, AI176775, AI406410, AI406775, AI639019, AI639056, AI639098, AI639137, AI639138, AI639197, AI639301, AI639400, Apbb1ip,
Apoe, Arih1, Atp5f1d, AW144193, AW526160, AW527815, Bag3, BE104709, BE105858, BE108892, BE119628, Bex1, BF390773, BF393047, BF400033, BF400806, BF401491, BF415486, BF523837, BF546904, BF565038, BG374350, BG381414, BI277860, BI291223,
BI291316, BI297651, BI303933, BM382988, BM383635, Calcr, Camk2b, Cavin2, Ccne2, Cdk13, Cerkl, Chpf2, Chrnb1, Ckmt1, Mcpt1, Crispld2, Cs, Cyb561, Dazap2, Donson, Dpm1, Dync1i1, Efr3a, Eif3l, Eloa,
Ephx1, F13a1, F2rl2, Fcrl6, Folh1, Gabre, Gabrr2, Gcg, Glis2, Golph3, Gzmf, H31802, Hsf1, Igf2, Il15, Irak4, Kif13a, Klrb1a, Lap3, Lep, Lmo7, Chmp4b, Ddb2, Slc7a12, LOC678910,
Sap30, LOC683801, LOC683844, LOC685111, Naa16, Lrp11, Map3k3, Msrb2, Muc13, Mxd3, Nfya, Nr2c2ap, Nr2f6, Orc6, Pdp2, Ppp1r8, Ppp2r5a, Psme1, R3hcc1l, Rab23, Rubcn, Mfsd12, Arpin, Btnl4, Rgma,
Rhot1, Rnf207, Romo1, Rpp21, Rps29, Rps5, S100a6, Sardh, Scn1a, Sec22b, Sil1, Slc13a1, Slc1a2, Slc2a4, Slc33a2, Slc8a1, Slk, Spdya, Sstr2, Stard3, Stk11, Tcp1, Teddm1a, Tmem237, Togaram1,
Trappc9, Trrap, Tspan5, Vcf1, Ybx2, Zcwpw1
